Gene set: BRD-A64290322_-666_HEPG2_6.0_h_10.0_um
Species: Homo sapiens
Database: Harmonizome dataset LINCS L1000 CMAP Signatures of Differentially Expressed Genes for Small Molecules
Set type: small molecule perturbation
Association: gene-small molecule associations by differential expression of gene following small molecule perturbation
Measurement: gene expression by L1000 assay

Increased expression (58):
1060P11.3 ABCG1 ARMCX3 ASNS BASP1 BCL6 BLNK CAMK2N1 CANX CASP7 CD55 CHIC2 CLIC4 CLU COL4A5 CREB3L2 CREM DDIT4 DNAJB9 DNAJC10 DNAJC12 DSC2 EDEM1 EIF2AK3 ENPP1
EPN2 EVI2A FBN2 FKBP14 GFPT1 GRAMD2B GUSBP3 HERPUD1 MAP7 MB MTHFD2 NUCB2 NUPR1 PEG3 PERP PLSCR4 PRKACB PTP4A1 RAD51C REEP5 SAT1 SEC24D SGPP1 SIK1 SSR1
TFF1 TMED2 TNFRSF10B TPD52 TVP23B TXNIP WIPI1 ZNF652

Decreased expression (38):
ADH1B BEX1 BZW2 C7 CDK4 CHRDL1 CIAPIN1 CYP4B1 CYTL1 FHL1 GLUL GPX3 GTSE1 HSPA1A HSPA8 IFI27 INAVA LGALS3 MAPKAPK3 MSMB MX1 NDC80 NDNF NENF PDZK1
PENK PLK1 SCGB1A1 SPTBN1 STAT1 STAT6 TARBP1 TFPI2 TMEM164 TOP2A TRIM14 TSPAN8 UBE2C
